Set: Carboplatin-14 mg/kg in Saline-Rat-Kidney-3d
Species: Rattus norvegicus
Database: Enrichr library DrugMatrix
Set type: genes differentially expressed in rat or human cells and tissues after a compound
Resource: https://ntp.niehs.nih.gov/drugmatrix/

Up-regulated or higher (301):
Aadat, Abcc4, Acadm, Acads, Acox1, Acsm2, Actr10, Acy1, Adam10, Adprs, Afg3l2, Agxt2, Ak3, Akr1b15, Akt1, Alad, Anxa1, Aph1a, Arf4, Arf5, Arl1, Aspg, Atp1b1, Atp5f1c, Atp5mc3,
Atp6v1c1, Avpr2, Banf1, Bri3, Bzw1, Calm3, Camk2n1, Casr, Cavin1, Cbs, Ccn2, Ccnt2, Cdc42bpb, Cdh1, Cdkn1a, Cdkn2c, Ces1c, Cfl1, Chd1l, Chd4, Cib1, Clcn1, Clta, Cltc, Col4a5,
Col6a3, Copa, Cox5a, Cpd, Cpeb4, Cs, Csrp1, Ctbp1, Ctsh, Ctsl, Cxxc5, Cycs, Cyp4f6, Dao, Dcxr, Ddi2, Ddx6, Dennd5a, Dgkg, Dhrs11, Dhtkd1, Dnpep, Dpp7, Dusp7, Egf,
Eif4a1, Eif5, Eln, Emc10, Eml2, Ephx2, Esd, Ethe1, Etnk1, Faap24, Fam120a, Fat1, Fbln5, Fbp1, Fkbp1a, Furin, Fzd5, Gatm, Gclm, Gdf15, Gdi2, Gfm1, Gk, Glmp, Glod5,
Glul, Gpat4, Gpr21, Grn, Gstm1, Gsta3, Gstp1, Gstt3, Hadh, Hand1, Hao2, Herpud1, Hexa, Hipk2, Hmga2, Hmgb1, Hmgn1, Hnrnpf, Hp1bp3, Hspa4, Ibsp, Igsf11, Ipmk, Isg20l1, Itgb1, Ivns1abp,
Kcna2, Kiaa1191, Kifc1, Lactb2, Ldha, Ldhal1, LOC690109, Lrp2, Lrpprc, Lyplal1, Maf, Map3k12, Mapk8ip1, Mapt, Marchf6, Med20, Mgll, Mmp11, Mpst, Mxd4, Myh9, Myo9b, Ndfip1, Ndrg1, Nedd8,
Nfe2l2, Nid2, Ninj1, Nisch, Nlgn2, Nlrp6, Nptxr, Nqo1, Nr2f6, Nrep, Nt5e, Nup214, Odc1, Oplah, Pacc1, Pacsin2, Park7, Pcbp1, Pcyt1a, Pdia3, Pdk2, Pebp1, Per1, Pgam1, Picalm,
Pklr, Plau, Plbd2, Plcg1, Plekhb2, Plpbp, Plpp2, Plpp3, Pmm2, Pnpla2, Pnrc1, Ppfibp1, Prc1, Prdx1, Prkar2a, Psmd11, Psmd2, Ptcd3, PTHR1, Pts, Pyroxd2, Rab11a, Rab11fip3, Rack1, Raly,
Ran, Ranbp1, Rbbp7, Rbp1, Rfk, RGD1561117, RGD1564906, Rheb, Rhoc, Rin2, Rnf10, Rnf7, Rpl10, Rpl6, Rps19, Rps6, Rps8, Rpsa, Rufy1, Sdcbp, Sdhb, Secisbp2l, Selenof, Sephs2, Slc22a1,
Slc22a12, Slc25a10, Slc25a4, Slc38a2, Slc38a3, Slc3a1, Slc4a4, Slc6a8, Slc7a12, Smad5, Snw1, Snx3, Snx5, Son, Spag9, Spp1, Spp2, Sptbn1, Src, Srrm2, Srsf5, Stard7, Stat3, Stmn1, Stmp1,
Strn4, Sult2a2, Dst, Swi5, Sypl1, Tagln2, Tbc1d10a, Tbce, Tgm2, Tmem14c, Tmem183a, Tmem248, Tmem252, Tmem51, Tmt1a, Tnfrsf12a, Tns1, Tob2, Tpcn1, Tpt1, Trim28, Trim35, Tsc22d1, Tsku, Tst, Tuba1b,
Tubb4b, Uap1l1, Uba2, Ube2b, Ubr5, Ugdh, UGT1A6, Umod, Uqcrc2, Uso1, Usp2, Usp5, Vamp2, Vapb, Vdac2, Vdr, Vmp1, Wbp1l, Wbp2, Wls, Wsb2, Xylb, Zeb1, Zfp354a

Down-regulated or lower (299):
Abhd14b, Acaa2, Acadl, Acadvl, Acat1, Acss2, Adh1c, Auh, Agrn, Aifm1, Akr1b1, Akr7a3, Alcam, Anapc5, Anp32a, Anp32e, Anpep, Anxa5, Apcs, Apoe, Apoo, Arl8b, Aspa, Atf3, Atp5f1a,
Atp5mc2, Atp5mf, Atp5pb, Atp5po, Atp6ap2, Atp6v1a, Atp6v1h, Bkgd, Bmp4, Bnip3l, Bsg, Btf3, C13h1orf115, C18h18orf32, C1h11orf58, C1qbp, C5h1orf210, Ca2, Calml4, Cd63, Cdip1, Cdipt, Churc1, Ciapin1, Cisd3,
Clcnka, Clic2, Clp1, Cltrn, Cndp1, Cnot8, Coa5, Col4a1, Commd5, Coprs, Cops9, Copz1, Cox14, Cox17, Cox19, Cox7b, Crat, Crb3, Cryab, Cstb, Ctsf, Cul3, Cuta, Cux1-ps1, Cxcl12,
Cyb5a, Cyp2e1, Cyp4a8, Dcn, Dctn5, Ddc, Decr1, Defb1, Dhrs1, Dusp3, Echdc2, Eif3h, Emc2, Epcam, Eps8, Ergic1, Fibp, Fn3k, Fos, Fth1, Fundc1, Fuom, Fxyd2, G0s2, G6pc1,
Gal, Galm, Gbe1, Ggh, Gng13, Gnmt, Gpsm3, Gpx3, Gsta2, Guk1, Haao, Hacl1, Hcfc1r1, Hmgn3, Hoga1, Hrg, Hspa5, Iah1, Icam2, Idh3g, Igfbp5, Inpp5b, Irf2bpl, Isyna1, Itm2c,
Itpa, Ivd, Jade1, Jtb, Kctd6, Khk, Klf6, Krt7, Lad1, Lamp1, Lamp2, Ldhb, Ldhd, Lhpp, Litaf, Lmbrd1, LOC100910973, LOC103690178, LOC302085, LOC685548, Macrod1, Map4k3, Mdh1, Mesd, Mif,
Mpc1, Mpp1, Mrfap1, Mrpl16, Mrpl17, Mrpl18, Mrpl42, Mrpl9, Mrps24, Mrps7, Msantd4, Msrb1, Mtarc2, Nap1l4, Nat8f3, Ncbp1, Ndufa3, Ndufaf8, Ndufb10, Ndufb8, Ndufs7, Nedd4l, Nit1, Nit2, Npc2,
Npm1, Nr0b2, Nr1h3, Ntmt1, Nupr1, Ola1, Osgin1, Ostf1, Pabir1, Palm2akap2, Pccb, Pck1, Pex13, Pfdn1, Pfdn5, Pgk1, Pgrmc1, Plac8, Plod2, Pmvk, Pold4, Pole4, Popdc2, Prr13, Psma4,
Psmb3, Psmc1, Psmc2, Psme1, Pttg1ip, Puf60, Rab29, Rab5a, Rab6a, Rarres2, Rbm8a, Rdh16, Ren, Retreg1, Retsat, RGD1561181, Rhoa, Rmnd5a, Rnasek, Rnf128, Rpl12, Rpl21, Rpl29, Rpl39, Rps11,
Rps15, Rps17, Rps3a, RT1-Da, Rtl8a, S100a1, S100a4, Sat2, Sccpdh, Scnm1, Scp2, Septin4, Serf2, Sgta, Slc22a18, Slc22a2, Slc25a30, Slc25a45, Slc37a4, Slc6a18, Slco1a1, Smpd1, Sod1, Sparc, St3gal6,
Stk38, Sult1c2a, Sumo3, Tacstd2, Taldo1, Tceal9, Tcp1, Tff3, Thada, Thnsl2, Tle5, Tmbim6, Tmed7, Tmed9, Tmem126a, Tmem176a, Tmem254, Tmem50a, Tmem50b, Tmlhe, Tnfsf12, Tprg1l, Trappc1, Trappc2l, Tsen34,
Ttc1, Ttyh3, Txn1, Txnip, Tyro3, Ubl3, Ubqln4, Unc5a, Upb1, Uqcrh, Urod, Use1, Usp14, Vdac3, Vkorc1, Vps29, Vps51, Wdfy1, Wfdc2, Yipf5, Ypel3, Ythdf1, Zfp36l1, Zfyve21
